Supplemental, PMC6805351 (Tablesupplemental)
Homo sapiens, Enrichr library Table Mining of CRISPR Studies

Study: PMC6805351
Set type: hits from tables of published CRISPR screens

Genes (228):
CXCL13, MAGEA3, DLD, ADK, FDX1, TBX22, ATP5IF1, FXN, MAEA, CUTA, STX8, AIS, ATIC, EPHA3, DDX18, MSRB2, IMMT, HPT, ERV3-1, RELB, TJAP1, GTF2H5, TYRP1, RELA, TGT,
TRIM25, BCR, POLA1, CLPB, TRG, FBN2, EEFSEC, RIT1, SGCG, ASPA, ACP3, AMN, SERPINA1, ARNT, ACS, PEPD, XYLB, DERA, RPSA, UGD, SMDT1, DOCK3, NFIC, MCHR2, PDXK,
CRL, CLPS, IRAP, COL8A2, WNK3, RBFA, GCL, GRHPR, NFS1, PEPE, CYBB, TPO, PPIC, PRR, EDA, HSCB, GSS, AASDHPPT, CLPP, CRPPA, THRA, SDHC, CSN1S1, ENAH, PPP4C,
GLK, PAQR7, PITPNM1, MTR, LIAS, MAK, YBX3, SERS, SLC19A2, KLK4, RPIA, OGG1, CLINT1, ALX, ASPS, GGT, F8, GMDS, FUOM, BLVRB, PSD, CUTC, NAPB, CNDP2, LDHA,
CRA, FPR1, AHR, CDD, DCD, NAGS, MCAT, HEMK2, ASNS, TRERF1, PPID, FBP1, ALKBH1, CHAF1B, CXCL9, SETD2, SDHA, NTRK1, UPP, NAA10, NAGK, ARSB, SERPINA2, PPRC1, NDK,
SRA, TXNIP, GLUL, PROC, PRKG1, RPS6KA3, PARC, RIDA, DUT, AMPH, GPR162, MPL, OPN1SW, PPIA, BEX3, SDHB, ACAT1, PTH, CSTA, THRB, SULT1A1, GNAS, RTCA, PURB, PAFAH1B1,
FADD, ACACB, ADA, AR, CBL, PEPB, CRP, HCP, GZMB, UNG, CFB, RARA, TRIM54, CXCL1, PSMD14, METTL2B, COPD, ACSS2, ALLC, PURA, PTA, UBR5, COPB1, FRZB, VAPB,
GALK1, GLTP, LARS1, LINC01554, POLB, MEP1A, ANPEP, UTP25, EDC3, CLPX, SSB, SPAG9, MSRA, CAVIN4, DGKA, CCL7, ARAF, B3GALNT1, CIAO3, YBEY, SDHD, ISCU, TDH, CSN2, PTDSS1,
GCAT, AMIGO2, GPX1, DNAJB6, ALDH7A1, GPT, FES, ALR, HYI, SLC26A2, FLII, HCR, RIT2, DYM, NUDC, SH2D2A, FICD, PPIB, TFPI, PTK2, RTCB, HYPF, LIPB, SPEG, PDHX,
PNP, SLC15A3, SLC45A2
